estradiol 5757 mouse GSE2889 sample 3608
Mus musculus, Enrichr library Drug Perturbations from GEO

Study: GSE2889
Set type: genes differentially expressed after treatment with a drug or compound
Resource: http://www.ncbi.nlm.nih.gov/geo/

Up-regulated or higher (169):
1200015M12Rik, 2700079J08Rik, 3930401B19Rik, Abcg1, Actb, Apoe, Arhgdia, Arhgdib, Arhgef18, Arpc4, Arsi, BC094435, Btg2, Bud31, C1qa, C1qb, C1qc, Capza2, Cbr2, Ccl25, Ccl5, Cd3e, Cd3g, Cd52, Cdk9,
Cfl1, Cfp, Cirbp, Coxfa4, Csde1, Csnk1g2, Cst3, Ctsd, Ctsl, Cyba, Cytip, Ddit4, Desi1, E430024C06RIK, Eef1a1, Eef2, Eif4h, Elf1, Elk4, Endou, Erdr1x, Ero1a, Ets1, Fau, Fcgbp,
Fkbp5, Fth1, Ftl2-ps, Gm10335, Gm16374, Gm2710, Gm5526, Gm5805, Gm8225, Gng10, Gpi1, Grn, H2-Ab1, H2-K1, H2-T23, H2ac23, Hba-a2, Hectd1, Hexa, Hmgn2-ps1, Hnrnpk, Ier2, Ifngr1, Igkj1, Itm2a,
Kxd1, Laptm4a, Lck, Limd2, LOC100047604, LOC100503055, LOC100503721, LOC100504949, LOC665506, Lsp1, Mfhas1, Mpnd, Myb, Myl12b, Naga, Npc2, Oaz1, Paip2, Pdcd4, Pfn1, Ppia, Ppib, Prss16, Prxl2b, Psma4,
Psmb2, Ptma, Ptpn18, Ptprc, Rbm3, Rcsd1, Rpl10a, Rpl11, Rpl17-ps10, Rpl19, Rpl23, Rpl23a, Rpl26, Rpl28, Rpl31-ps17, Rpl34, Rpl35, Rpl35a, Rpl38, Rpl39, Rpl4, Rpl6, Rpl7, Rpl7a, Rpl8,
Rps13, Rps14, Rps15, Rps16-ps2, Rps17, Rps18-ps6, Rps2, Rps21, Rps24, Rps28, Rps29, Rps3, Rps4x, Rps5, Rps6-ps4, Rpsa, S100a8, Sat1, Selenop, Selenow, Septin9, Serpinb6a, Sh2d1a, Slfn2, Snx17,
Sp3, Spint2, Sytl3, Tcf7, Tcra, Tmbim6, Tmed2, Tmsb10, Tmsb4x, Tpt1, Trav9d-3, Trrap, Tsc22d3, Tuba1b, Txnip, Tyrobp, Ubb-ps, Xrcc6, Zfp36l2

Down-regulated or lower (431):
Ppm1g, Rplp0, Depdc1a, Uchl3, Cic, Ccnt1, Kdg4, Dpy30, Tra2b, Lig1, Uqcrh, Mob4, Impdh2, Pcbp1, Cdt1, Snrpg, Tnc, Lgals9, Ubald2, Cks1b, Gm12508, Rpl13a, Eef1e1, Uqcrc1, Trim59,
Arid1a, Elob, Actn4, Topbp1, Sem1, Rps3a1, Arln, Stk38, Elavl1, Manf, Macroh2a1, Rps12, Parvg, Anapc13, Chordc1, Pebp1, Snrpd1, Scd2, Ranbp9, Cpsf4, Prim1, Ubac1, Gm6788, Hdac7, Ndufs5,
Anln, Dut, Erh, Atp13a3, Anp32e, Sumo2, Pom121, Anp32b, Sla, Ran, Prkar1a, Mki67, Srm, Elof1, Idi1, Srsf2, Acot7, Ccnd3, Xlr4c, Top2a, E2f8, Hnrnpa3, Ncapd2, Cops3, Hnrnpab,
Snrpe, Nup62, Zranb2, Mbnl1, Rsl1d1, Tkt, Ptpn6, Pbrm1, Cct7, Tspyl4, Cnn2, Picalm, Chmp5, C2cd2l, Prdx5, Nap1l1, Hint1, Gemin6, Clasrp, Vdac3, Cdc26, Vdac2, Ranbp1, Agfg2, Eif3i,
Adnp, Fdps, Lyz2, Msh6, Selenok, H2az2, Kdm3a, Ppt2, Serp1, Gapdh, Med30, Crip1, Sec23b, Psmb5, Gas5, Ahsa1, Lgals1, Ndufa1, Jund, Mia2, Nop56, Tff1, Cdc6, Rps11, Rpl37a,
Mcm4, Nxf1, Cdca7, Ipo7, Swi5, Slc38a2, Hmgcs1, Pank3, Cks2, Eif3d, Slbp, Smc2, Sash3, Mrpl23, Ablim1, Senp3, Ppid, 2410004B18Rik, Selenot, Copa, Fkbp1a, Rpl13, Ldhb, Rrm2, Pnp,
Pcna, Slc44a2, Cd8a, Hibadh, Rbbp7, Atp5mk, Incenp, Rps8, Mad2l1, Yipf5, Bcl11b, Tipin, Itpkb, Magoh, Svil, Nudt21, Ccnb2, Rac2, Nedd8, Cct6a, Ucp2, Srsf1, Gabarapl2, Actl6a, Tomm5,
St13, Rplp1, G3bp1, Ube2c, Psma2, Snrnp70, Ppp2ca, Eef1b2, Gsk3a, Mcm2, Dnajb1, Cdk2ap1, Myl6, Haus4, Adcy6, Cnot9, Vbp1, Hspe1, Polr2k, Pabpc1, Ldha, Immp1l, Gm3150, Rpl36, Tcerg1,
Uqcrb, Smdt1, S100a11, Hsp90aa1, Ddah2, Cul1, Itk, Hsp90b1, Hmox2, Ywhae, Sf3b3, Atp5pd, Sft2d1, Zdhhc8, Psmb7, Cd24a, Xpo6, Srsf4, Cct8, Mettl3, Banf1, Hnrnpll, Lamtor5, Chtop, Smc1a,
Nup107, Aco2, Pdcd5, Nudt5, Snrpd2, Atp5mj, Gm11847, Rad23b, Tmem131, Clk1, Gpbp1, Psmd1, Csnk2b, Mcm5, H2az1, Hspa8, Micos10, Ccna2, Rpa1, H3f3a, Higd2a, Psmc2, Syvn1, Ywhah, Mrpl18,
Eif3b, Wbp11, Ostc, Exosc7, Spcs2, Dhx15, Cdc42, Taf9, Mdh1, Hspd1, U2af2, Atp11b, Lrrc42, Polr1h, Pfdn6, Rps27l, Snrpb, Psmb8, Tpi1, Cnot6, Eif4a3, H3f3b, Rrm1, Arid2, Psmc3,
U2af1, Ppp2r5a, Cct5, Strn3, Atad2b, Hdac1, Ezh2, Rpl14-ps1, Snrnp27, Selenoh, Ets2, Edf1, Adh5, Hbb-b1, Pbdc1, AI504432, Trim28, Prc1, Tardbp, Mien1, Mtx1, Gm6402, Fasn, Dek, Clta,
Stag2, Dera, Mcm7, Rhoh, Pds5a, Psenen, Ndufb9, Nop10, Lrrc58, Cox7a2, Mrps21, Uba2, Uba1, Lbr, Sub1, Uqcrfs1, H3f5, H2ax, Snu13, Prpf8, Arpc3, Aurka, Nars1, Mrps14, Adipor2, Rpa3,
Cpne1, Casp2, Cct3, Rbm38, Tcf12, Acat2, Ndufc2, Inpp5j, Wdr45b, Cct2, Cmpk1, Ncaph, Xist, Pitpna, Pclaf, Ccng2, Vps72, Srp68, Tfdp1, Ubr5, Usp11, Neat1, Tmx1, Ociad1, BC017643,
Lcp1, Sqle, Rpl36a, Rpl36al, Dmac1, Mcts1, B230219D22Rik, Snx3, Ssrp1, Sap18b, Plk1, Mns1, Fabp5, H2-Eb1, Atp5pf, Dbi, Rpl22, Cox20, Srsf7, LOC381765, Mdm2, Chchd1, Maz, Cox8a, Uqcrc2, Gm4076,
Kpna2, Dnaja1, Dynll1, Nup160, Clic1, Asf1b, Rrp1, Rgcc, Fignl1, Top1, Sdha, Snrpa, Srrt, Ep400, Cacybp, Hsph1, Stip1, Oga, Ctps1, Cdk1, Hprt1, Hsp90ab1, B2m, Txn1, Mcm6,
Ube2e1, Edem1, Bub1b, Eif3f, Cox6b1, Cox6c, Mfge8, Polr2i, Npm1, Rnf44, Psmb4, Nutf2, Nme1, Xbp1, Cdk2, Hat1, Gnl3, Leprotl1, Mast3, Mat2a, Dnajc9, Hscb, Hnrnpf, Psma7, Pbk,
Mycbp2, Mrfap1, Ptprcap, Churc1
